LJP008 HEPG2 24H-resveratrol-10
Homo sapiens, Enrichr library LINCS L1000 Chem Pert

Set type: genes differentially expressed after treatment with a drug or compound
Resource: https://clue.io/

Up-regulated or higher (32):
- CEACAM5 (CEA cell adhesion molecule 5)
- KRT7 (keratin 7)
- ANXA3 (annexin A3)
- COL9A2 (collagen type IX alpha 2 chain)
- ADO (2-aminoethanethiol dioxygenase)
- PLAT (plasminogen activator, tissue type)
- ASS1 (argininosuccinate synthase 1)
- LY75 (lymphocyte antigen 75)
- ARHGDIB (Rho GDP dissociation inhibitor beta)
- PLAC8 (placenta associated 8)
- SYNM (synemin)
- ADGRG2 (adhesion G protein-coupled receptor G2)
- PECAM1 (platelet and endothelial cell adhesion molecule 1)
- ACTG2 (actin gamma 2, smooth muscle)
- VDAC1 (voltage dependent anion channel 1)
- ETV5 (ETS variant transcription factor 5)
- PALLD (palladin, cytoskeletal associated protein)
- MBP (myelin basic protein)
- AKR1C3 (aldo-keto reductase family 1 member C3)
- CX3CR1 (C-X3-C motif chemokine receptor 1)
- FASTKD5 (FASTK mitochondrial RNA regulator 5)
- GNB5 (G protein subunit beta 5)
- CEACAM6 (CEA cell adhesion molecule 6)
- FDFT1 (farnesyl-diphosphate farnesyltransferase 1)
- COX7A1 (cytochrome c oxidase subunit 7A1)
- SERPINB9 (serpin family B member 9)
- TNS1 (tensin 1)
- GSTP1 (glutathione S-transferase pi 1)
- TRIM2 (tripartite motif containing 2)
- LDHB (lactate dehydrogenase B)
- TSPAN8 (tetraspanin 8)
- STC1 (stanniocalcin 1)

Down-regulated or lower (23):
ADIRF, ALCAM, AQP1, CADM1, CCL20, CPA3, CRLF1, DMTF1, FST, H2AC8, H2BC8, HAL, HERPUD1, IDO1, IPO13, LAMC1, LUC7L3, PDGFC, PLOD2, SERPINF1, SLC38A2, TPSAB1, TPSB2
